Organism: Homo sapiens
Source: Harmonizome dataset LINCS L1000 CMAP CRISPR Knockout Consensus Signatures
Set type: gene perturbation
Association: gene-gene associations by differential expression of gene A following perturbation of gene B
Measurement: gene expression by L1000 assay

Increased expression (250):
ADO, RPS4Y1, EIF1AY, EGR2, MAP7, RNF167, KDM5D, NCOA3, YBX3, KCNN2, CD81, TGM2, KLRK1, VLDLR, NKG7, ZDHHC11, STK26, SEPTIN9, MLPH, DDX3Y, TCN1, FZD2, EEF1A2, PFKP, ELP1,
AGR2, TACSTD2, MBL2, RUNX3, TCTA, COL4A6, DST, TFF1, CTSW, SIDT2, TMEM255A, PPM1H, JMJD6, NDNF, FBP1, MUC5B, SEC16A, PRF1, SLC7A5, GALNT11, LPCAT1, S100A10, GSTT1, EIF4G1, IRS2,
AQP3, PITRM1, FIS1, CTPS1, ECPAS, RBM34, SRC, KBTBD11, BRD2, FEN1, ANKRD11, CUX1, PTHLH, SRRT, NAA15, NBPF10, SLC27A2, IMPA2, SLC3A1, SMAD7, AMIGO2, PODXL, TLE4, KRT18, ZNF12,
KLRC3, FCER2, GALNT3, WT1, KANK2, SORL1, USP9Y, RET, MCM3, HLA-DQA1, CYP24A1, PTCH1, CDC20, TUBB2A, DEGS1, LPP, BCL6, TBL1X, AMMECR1, DTX4, SLCO4C1, COL4A3, MTA1, AMACR, CCL18,
GRB14, ELF5, ARID1A, NRBF2, FZD5, GOLIM4, EIF3B, RNPS1, MRPS2, GATA6, SLC25A6, ANOS1, PRKCA, PCSK5, XPO7, ALDH5A1, FBXO11, HNRNPA1, OBSL1, KCNJ15, TOX3, WASL, AHNAK2, GREB1, RBM38,
RBPJ, GLG1, CLASRP, BPHL, JMJD1C, CHD4, ALDH3A1, SCGB1A1, SLC6A8, CACNA1D, FAM50A, NVL, GALNT14, FLRT3, NACC2, TUG1, AGTPBP1, SLC39A6, QPCT, CES1, PAEP, SNRNP70, COL4A5, SALL1, SERPINB4,
CYP7A1, GSDME, ANO1, MYH11, SUPT16H, MICAL1, SPRR3, TIMELESS, MMP10, SUN2, CHD8, MCM7, PCDH9, CYFIP2, NLGN4X, EHD3, CALCA, SYNM, FRS2, AGRN, NCOR2, PRKCZ, HSPB8, PDE4DIP, UBE2S,
HMG20B, ALDH3B1, TAF15, RBM25, MSMB, RUSC1, TRPM4, MKRN1, SETBP1, DNM1L, CHST11, YLPM1, IMPDH2, PIAS3, SPATA20, MPDZ, BRD4, DROSHA, RBM10, RAD23A, ZNF146, PLXNA1, USP47, CD8A, GTPBP4,
GPNMB, NKX3-1, MACF1, MICAL3, DDAH1, PKD1P1, INPPL1, NOP53, TCF25, MCM5, RPA1, MIS18BP1, TACC2, SERPINB6, PLCB4, VEGFA, GCNT1, MAGED1, NEK9, PHF1, KIF23, HNRNPA2B1, STUB1, TRIO, MAP4K5,
COPA, LGR5, DZIP1, HOOK2, ABCA3, EEF2, HS3ST1, KHSRP, MTCL1, FUS, KIF20A, PRPF19, CST7, PTN, EIF6, MORC2, MAP9, LUC7L3, SF3B2, SIAH2, SNRNP200, PALLD, BCOR, LY6D, CCDC88A

Decreased expression (250):
HSPB1, MT1E, MT1G, MT1F, MT1H, MT1HL1, EIF5A, DNAJA3, CLEC2B, CHI3L1, MT1X, MT2A, CXCL10, MT1M, LPAR6, ID1, TM4SF1, CPE, LY96, ICAM2, EVI2A, ADIRF, GJA1, SNAP25, SCGB1D2,
CNN3, PEG10, ID3, DLK1, IGFBP5, PRKAR2B, GSTM3, MMD, CFB, CFI, GIMAP6, CCL20, CXCL14, SST, XIC, STEAP1, BTG3, SGCE, TSPAN7, FST, FZD6, ATF3, LMO3, FCGBP, STMN2,
F3, PEG3, RELN, HHEX, GOLT1B, IL6ST, LCN2, TCEAL9, H1-2, ADD3, F2RL1, ARID4A, CASP10, ELK3, IFI44, SAT1, CEMIP, SOCS2, TMT1A, SAMSN1, BEX4, CAV1, ZEB1, PRSS3, FABP5,
PLA2G2A, IL1R1, ALB, SELENOW, VAMP5, LOX, CD200, MRPL13, PLPPR4, FRZB, CLU, CXCL12, TFPI, SPTSSA, PDE2A, LYZ, GGH, CEACAM1, THBS1, GNG11, ITIH2, SCGB2A1, SH3TC1, FOLR1, JCHAIN,
ARHGAP15, PLIN2, VTCN1, PLS3, FABP1, MAL, VSNL1, GSTO1, DOK5, LST1, EMP1, GPA33, MRPS16, CYBRD1, COX7B, GNG5, LGALS13, MDK, SCN3A, MDFIC, SPRY1, GMFG, TP53TG1, AHSG, PALMD,
PDCD4, MED28, CCNG2, LMO2, PSMA6, CAPZA2, HS2ST1, LRRC40, NDUFS4, PEX2, KCNJ2, FABP4, ZG16, ARMCX2, DNAJC15, CEACAM7, WBP1L, RGS10, ADAMDEC1, APOH, ABCD3, CLCA1, FAM162A, PEX11A, VSIG4,
NDFIP1, CCNC, RNASE1, ACVR1, PPP2R3C, FUT8, PLVAP, TMBIM1, SMAGP, SLC38A2, RIPOR2, CD48, SELENOF, RPS27L, PDLIM4, MAB21L2, LAMTOR3, NPTX2, AP3S1, GIMAP4, MAT2B, SH3GLB1, RPA3, PLEKHF2, CD300A,
UGP2, ANKRD46, ROBO1, SKP1, NUPR1, ALG5, ZFPM2, IL15, GNAO1, CA2, MSR1, UBE2B, FKBP1B, PPP1R3C, CGRRF1, CHMP5, ATP5PD, FBN1, AKR1C3, PCK1, METTL5, CXCL11, TAGLN3, PLPBP, PITX3,
C1orf54, IFITM1, TFDP2, SEC23A, BCL2A1, GARS1, SV2B, PLIN1, RGS1, SLC26A3, CEL, SPARCL1, TXNDC15, TMEM50B, TMEM14B, NPTX1, CXADR, HTRA1, IFI6, KLK5, NDUFV2, CAMK2N1, PI3, CADM1, SLC16A1,
HIGD1A, CD40, LYVE1, OPHN1, S1PR1, MRPL40, TMEM126B, COMMD10, ARHGAP29, BIRC3, LSM1, RAPGEF5, HSD17B2, RTP4, EAPP, LAIR1, MRTFB, CHAC1, PRG2, DEFA4, RGS4, IFIT3, CDC42, LRRC17, PCP4

Set: GLRA3
glycine receptor, alpha 3. This gene encodes a member of the ligand-gated ion channel protein family. The encoded protein is a member of the glycine receptor subfamily. Alternative splicing results in multiple transcript variants. [provided by RefSeq, Nov 2013] (NCBI Entrez Gene Database, 8001)
Link: https://ncbi.nlm.nih.gov/gene/8001
